# CPC006 MCF7 24H-chemistry 2804-10.0

Organism: Homo sapiens
Source: Enrichr library LINCS L1000 Chem Pert
Set type: genes differentially expressed after treatment with a drug or compound
Resource: https://clue.io/

Up-regulated or higher (274):
AASS, ABCA1, ABCC5, ABHD2, ACAN, ACAP1, ACKR5, ACP1, ACTG1, ADCYAP1, ADH5, ADRA1A, AGGF1, AIMP2, AK2, AKIRIN2-AS1, AKR1A1, AKR1B1, ALDOB, AMT, AMZ2, ANKRA2, ANKRD12, ANP32A, ANXA2P1,
ANXA2P2, AP2S1, APEH, APOE, APOM, AQP1, AQP7, ARHGEF3, ARID4A, ARID4B, ARIH2, ARPC2, ASB4, ASIC2, ASRGL1, ASXL2, ATG9A, ATP13A1, ATP5F1D, ATP6V1E1, ATP8B3, ATRAID, AURKA, AZGP1, B3GALT2,
BAP1, BBX, BCAN, BHMT, BNC2, BSPRY, BUB1, C11ORF48, C2CD2L, C5, CACNA1B, CACNA1D, CALM3, CALU, CAPG, CAPN11, CAPZA2, CAT, CBX3, CCDC106, CCL19, CCL25, CCND1, CCND3, CCNG2,
CCR9, CD52, CD81, CD84, CD99, CDC40, CDC42EP4, CDH10, CDH15, CDH3, CDHR1, CENPI, CEP68, CEP76, CFH, CHD1L, CHMP1B, CHPF2, CHRNA9, CLN3, CLU, CNPY2, CNTN1, COBL, COL16A1,
COL4A3, COX16, CPD, CPPED1, CPSF4, CPSF6, CRAT, CRCP, CREB1, CREB3L1, CREBL2, CTRB2, CXCL10, CYLD, DBI, DDX18, DDX28, DDX31, DDX4, DDX56, DHFR, DICER1, DLGAP2, DNAI2, DNAJB1,
DPYSL3, DYNLT1, EDEM3, EFNB2, EI24, EIF6, ELAC2, ELP3, ENDOU, ENSA, EP300, EPHA3, ERGIC3, ERLIN1, ESD, ETV2, FAAP100, FBXL12, FBXL6, FERRY3, FGF5, FKSG49, FOXF1, FOXJ2, FOXRED2,
FUT1, G6PC2, GABRB3, GAPDH, GBX2, GMPPA, GNAZ, GPC1, GRM1, HADHA, HDGFL3, HEBP1, HFE, HGD, HLA-DRB4, HLTF, HMX1, HNF4A, HNF4G, HNRNPAB, HNRNPD, HNRNPH2, HOMER2, HRC, HSD17B11,
HSP90B1, HSPA13, HSPB1, HSPH1, IFT122, IGF2R, IGHM, IL16, IQGAP1, JPT2, KCNK1, KCNK7, KIRREL1, KLHL21, KNL1, KRT5, LAMA1, LAP3, LIMCH1, LINC00115, LOXL1, LRTM1, MAU2, MBNL1, MBNL2,
MIA2, MPC2, MPIG6B, MVB12B, NCK1, NEBL, NOSIP, NOX4, NPAT, NREP, NUDT7, NUSAP1, OSGIN1, OTOF, OTULINL, PAX4, PDGFRA, PKLR, PKP3, PLAAT2, PLCE1, PLEC, PMM2, PNLIPRP2, PNMA2,
POU5F1P4, PPAN, PPWD1, PRC1, PRR5, PTK2B, PTMA, PTN, PTPRC, PUF60, RAP2A, RASA3, RBMS1, RBMX, REEP5, RFPL2, RFX1, RITA1, RNF167, RPA2, SH3BP5, SLC25A13, SLC27A3, SLC38A7, SNHG20,
SNX6, SPACA9, STIMATE, SYK, SYNGR3, TAFAZZIN, TANK, TCP11L1, TIMM8A, TKFC, TLCD3A, TMEM258, TRAP1, UBE2C, UBE3B, UBQLN2, VCAM1, VWA7, WASHC3, ZBTB35, ZC3H7B, ZNF586, ZWINT, ZXDB

Down-regulated or lower (290):
AANAT AASDHPPT ABHD2 ACKR4 ACOT7 ACTB ACTL7A ACTR5 ADAM3A ADAM5 ADD3 ADGRA2 AFF1 AGK AGXT AIMP1 AK4 AKAP13 AKAP17A ALAD ALDH4A1 ALDH6A1 ALDOC ALG8 AMD1
AMH ANK2 ANKHD1 ANKLE2 ANKRD13C-DT ANKRD2 ANKRD27 ANXA2 ANXA2P3 AP3B1 APAF1 APPBP2 APRT ARAP3 ARF1 ARHGAP26 ARHGAP32 ARHGAP33 ARHGAP35 ARHGDIB ARHGEF40 ARIH2 ARL1 ARL6IP4 ARMC8
ARRB2 ASAP3 ASB1 ASB8 ASMT ASPN ASTN1 ATF5 ATIC ATP2A3 ATP6V0B ATP6V1D ATP9A BABAM2 BAZ2A BBIP1 BBS10 BCAP29 BCAR3 BCL2L1 BCL6 BCL7A BLK BLNK BLOC1S1
BMPR1A BRD3 BTN3A1 C2CD2 CACNA1I CACNB2 CACNG1 CACNG2 CADM3 CADM4 CAPN2 CAPN9 CAPNS1 CASK CASP10 CCDC33 CCDC40 CCDC91 CD164 CD3G CD4 CD47 CD6 CD7 CD80
CD84 CD86 CDC14B CDC16 CDH18 CDHR5 CENPA CES3 CHIC2 CLCA1 CLCNKB CLEC5A CLPP CLSTN1 CLTB CMA1 CMPK1 CNOT3 CNOT4 CNOT8 COA1 COBLL1 COL5A1 COPB2 COX7A2
COX7B CPNE3 CRB1 CRYAB CTNNA1 CTRL CTTN CXCL2 CXCR1 DAXX DCAKD DCP1A DDX27 DEGS1 DENND3 DHRS7B DIMT1 DLAT DNAAF2 DNAH17 DNAJA2 DNAJC2 DNAJC4 DNPEP DOT1L
DPM3 DPT DSP DUSP3 DYNLL1 EBP EFCAB14 EFNA4 EGFR EIF1 EIF5A ELAVL1 ELK4 ERG28 ETF1 EVX1 EXO5 FBRS FBXO11 FERMT2 FLAD1 FLJ21369 FOXG1 FRAT2 FUBP1
FXR1 FYN FZR1 GABBR1 GABPB1-IT1 GABRA5 GAD2 GAPDH GAR1 GAS7 GATA3 GFI1B GGA3 GGCX GINS3 GJB3 GK GLRA1 GLRA2 GOLGB1 GORASP2 GPATCH3 GPD2 GPM6A GPR161
GRK3 GUCY1A2 H1-10 H2AC8 H2BC5 HAUS6 HBB HESX1 HNRNPC HNRNPL HPCA HYOU1 ID2 IER3IP1 IFFO1 IKBKB IKBKE ITGA7 ITGB5 JADE2 KIFBP KLF15 KRT8P12 KYAT3 LAGE3
LAMP1 LINC01565 LPCAT4 LRRC41 LSR MBTPS1 MGRN1 MSH6 MYL9 NAV2 NCK2 NENF NR2F6 NRP1 NRSN2 NTRK2 OAZ2 OXCT1 P2RY2 PLK1 PMS2P1 POP4 PPFIBP2 PPIA PPP1R13B
PRDX3 PRKACA PRMT8 PSMB10 PTK2 PTPN21 RAB31 RETREG2 RPS6KA1 SACK1E SHB SLC2A9 ST3GAL5 STAT5B SYNE2 TBC1D13 TGFBR2 TIMM17B TJP1 TMCO1 TOR1A TRAPPC6A TRMT5 USP7 WBP1L
WDR83OS WIPF2 ZC2HC1C ZNF274 ZNF335 ZNF79 ZNF821 ZNF83 ZNF862 ZNHIT2 ZNHIT6 ZSCAN12 ZSCAN16 ZYX ZZEF1
